Neratinib (maleate)_NCI-H1792
Homo sapiens, Harmonizome dataset Tahoe Therapeutics Tahoe 100M Perturbation Atlas

Neratinib (maleate) perturbation in NCI-H1792 cell line (Tahoe Therapeutics)

Set type: drug perturbation
Association: gene-drug perturbation associations by differential expression of gene following drug perturbation
Measurement: gene expression by RNA-seq

Increased expression (100):
AKAP12, SDK1, NAMPT, GPRC5A, GRB10, SMAD3, FAM13A, ABCA1, NAV2, APBB2, ITGA2, PRELID2, ITPR1, AGAP1, PCBP2, TRIO, RAD51B, AHNAK, MEF2A, IMMP2L, LOXL2, ELL2, GBE1, NRP1, FN1,
ANTXR2, PDE4D, PARP14, CAMK1D, MTSS1, CDH13, PLOD2, ZEB2, PARP8, DST, RAI14, CDCP1, SAMD9, FLNB, PSD3, FAM20C, TANC2, PTK2, APP, LHFPL2, UBR5, ABTB2, CTNNA1, LRMDA, ESYT2,
ITGB1, CA12, PFKP, PDK3, GPAT3, MACF1, STAT1, EFNA5, ADAMTS14, PIAS2, MAGI2, DLG1, ADD3, MYH9, KCNMA1, MYCBP2, AMPD3, HIF1A, RUNX2, ANKRD36, SERPINE1, MAP4K4, CEP250, RARB, SLC6A6,
EIF2AK2, PFKFB3, GNGT1, OS9, LRRFIP1, KDM7A, IFI44L, ZNF292, ZNF638, SCD, ANGPTL4, GALNT18, SNX9, MAML3, CCNY, JARID2, AKAP13, ASPH, PARD3, KANSL1, DYNC1H1, NPAS2, RPS6KA3, LTBP1, DHRS3

Decreased expression (100):
- GAPDH (glyceraldehyde-3-phosphate dehydrogenase)
- TMSB10 (thymosin beta 10)
- GLCCI1 (glucocorticoid induced 1)
- VIM (vimentin)
- GOLGA4 (golgin A4)
- FTL (ferritin light chain)
- LOX (lysyl oxidase)
- NTN4 (netrin 4)
- CD44 (CD44 molecule (IN blood group))
- RAB1A (RAB1A, member RAS oncogene family)
- P4HB (prolyl 4-hydroxylase subunit beta)
- AADAC (arylacetamide deacetylase)
- CXCL8 (C-X-C motif chemokine ligand 8)
- SEC31A (SEC31 homolog A, COPII component)
- CD55 (CD55 molecule (Cromer blood group))
- MYC (MYC proto-oncogene, bHLH transcription factor)
- ARIH1 (ariadne RBR E3 ubiquitin protein ligase 1)
- COPA (coat protein complex I subunit alpha)
- PTMA (prothymosin alpha)
- EGR1 (early growth response 1)
- DSCAM (DS cell adhesion molecule)
- SIPA1L1 (signal induced proliferation associated 1 like 1)
- ANKRD28 (ankyrin repeat domain 28)
- CSGALNACT1 (chondroitin sulfate N-acetylgalactosaminyltransferase 1)
- RPS19 (ribosomal protein S19)
- HERC4 (HECT and RLD domain containing E3 ubiquitin protein ligase 4)
- TNNC1 (troponin C1, slow skeletal and cardiac type)
- RPL35A (ribosomal protein L35a)
- SEMA3A (semaphorin 3A)
- MT2A (metallothionein 2A)
- RPLP1 (ribosomal protein lateral stalk subunit P1)
- VMP1 (vacuole membrane protein 1)
- RPL37A (ribosomal protein L37a)
- ABL2 (ABL proto-oncogene 2, non-receptor tyrosine kinase)
- RPS8 (ribosomal protein S8)
- RPL23 (ribosomal protein L23)
- RPLP2 (ribosomal protein lateral stalk subunit P2)
- EIF1 (eukaryotic translation initiation factor 1)
- NCOA7 (nuclear receptor coactivator 7)
- RPS6 (ribosomal protein S6)
- ZSWIM6 (zinc finger SWIM-type containing 6)
- NLK (nemo like kinase)
- CALU (calumenin)
- TTC3 (tetratricopeptide repeat domain 3)
- ANKRD17 (ankyrin repeat domain 17)
- RPL31 (ribosomal protein L31)
- HNRNPC (heterogeneous nuclear ribonucleoprotein C)
- HSP90B1 (heat shock protein 90 beta family member 1)
- RPL34 (ribosomal protein L34)
- MORF4L2 (mortality factor 4 like 2)
- AKAP9 (A-kinase anchoring protein 9)
- ERN1 (endoplasmic reticulum to nucleus signaling 1)
- RPS29 (ribosomal protein S29)
- DDIT3 (DNA damage inducible transcript 3)
- GNB1 (G protein subunit beta 1)
- TPT1 (tumor protein, translationally-controlled 1)
- RPL32 (ribosomal protein L32)
- RPS21 (ribosomal protein S21)
- HDLBP (high density lipoprotein binding protein)
- KSR1 (kinase suppressor of ras 1)
- GFPT1 (glutamine--fructose-6-phosphate transaminase 1)
- GDI2 (GDP dissociation inhibitor 2)
- TMEM263 (transmembrane protein 263)
- USP15 (ubiquitin specific peptidase 15)
- RPS3 (ribosomal protein S3)
- RPL36 (ribosomal protein L36)
- S100A6 (S100 calcium binding protein A6)
- BLZF1 (basic leucine zipper nuclear factor 1)
- SLC30A7 (solute carrier family 30 member 7)
- KYNU (kynureninase)
- RPS24 (ribosomal protein S24)
- SLC38A2 (solute carrier family 38 member 2)
- RPS13 (ribosomal protein S13)
- BPTF (bromodomain PHD finger transcription factor)
- TFPI (tissue factor pathway inhibitor)
- NEDD4L (NEDD4 like E3 ubiquitin protein ligase)
- GLIPR1 (GLI pathogenesis related 1)
- RALA (RAS like proto-oncogene A)
- RABGEF1 (RAB guanine nucleotide exchange factor 1)
- PTPRK (protein tyrosine phosphatase receptor type K)
- RAB7A (RAB7A, member RAS oncogene family)
- LOC102724023 (glutamine amidotransferase class 1 domain containing 3B)
- DENND4A (DENN domain containing 4A)
- SRP54 (signal recognition particle 54)
- DNAJC1 (DnaJ heat shock protein family (Hsp40) member C1)
- VRK2 (VRK serine/threonine kinase 2)
- PID1 (phosphotyrosine interaction domain containing 1)
- RPS16 (ribosomal protein S16)
- RPS12 (ribosomal protein S12)
- BASP1 (brain abundant membrane attached signal protein 1)
- MKLN1 (muskelin 1)
- MBD5 (methyl-CpG binding domain protein 5)
- CYP1B1 (cytochrome P450 family 1 subfamily B member 1)
- MON2 (MON2 regulator of endosome-to-Golgi trafficking)
- GOLGA3 (golgin A3)
- PTGS2 (prostaglandin-endoperoxide synthase 2)
- IER3 (immediate early response 3)
- PMM2 (phosphomannomutase 2)
- GOLGB1 (golgin B1)
- YME1L1 (YME1 like 1 ATPase)
